Gene set: GSE196117 1 V 11 CLARITHROMYCIN HUMAN
Species: Homo sapiens
Database: Enrichr library RummaGEO DrugPerturbations 2025
Study: GSE196117
Set type: genes differentially expressed after treatment with a drug or compound
Resource: https://rummageo.com/

Up-regulated or higher (514):
ABCA13, ABHD12B, ABHD13, ABHD16A, ACAP2, ACSL1, ACSL3, ACSL4, ACTR2, ADAM17, ADAM9, ADCY4, ADGRE2, ADGRE5, ADGRG3, ADM, AFTPH, AGFG1, AGTRAP, AIM2, AKIRIN2, ALCAM, ALDH1A2, ALOX5, ALOX5AP,
ALPK1, ALPL, ANKRD22, ANKRD9, ANOS1, ANTXR2, ANXA3, AP5B1, APH1B, APLP2, APMAP, APOBEC3B, AQP9, ARHGAP24, ARL11, ARPC5, ASAH1, ASPH, ATF7-NPFF, ATG3, ATP11A, ATP13A3, ATP6AP1, ATP6V0E1, AZU1,
B2M, B3GNT2, B4GALT1, B4GALT4, B4GALT5, BASP1, BAZ1A, BCAT1, BCL11B, BCL6, BRIP1, BROX, BSND, C1orf162, C5AR1, C9orf72, CAMKK2, CAPZA2, CARD6, CASP1, CC2D2B, CCDC17, CCDC71L, CCNL1, CD163,
CD53, CD55, CD58, CD59, CD63, CDC42EP3, CEACAM1, CEBPB, CEBPD, CEP170, CEP97, CFLAR, CGAS, CHPT1, CHUK, CKAP4, CLEC18B, CLEC1B, CLEC4E, CLMN, CMTM6, COL7A1, CPEB3, CREB5, CREBRF,
CRK, CSGALNACT2, CSTA, CTSD, CYP26A1, CYP7A1, CYRIB, DAAM2, DCP2, DDX3Y, DDX59, DLC1, DNAH17, DNAJC13, DNAJC3, DNAJC5, DNTTIP1, DPYD, DRAM1, DUSP12, DYNLT1, DYRK1A, DYRK3, DYSF, ECE1,
ECHDC3, EDEM2, EDEM3, EGLN1, EIF4G3, ELF2, ELMO2, ENTPD1, EP300, EPAS1, EPCAM, ERLIN1, ETS2, EVI2A, FABP4, FAR1, FAR2, FBN2, FBXL5, FBXO30, FBXO38, FCAR, FCER1G, FCGR2A, FES,
FGR, FHDC1, FHIP2A, FIGN, FKBP15, FKBP5, FMN1, FNDC3A, FNDC3B, FNIP1, FOXN2, FPR1, FPR2, FTH1, GADD45B, GALNT15, GALNT3, GARIN1B, GAS7, GBE1, GCNA, GK, GLT1D1, GNB4, GNS,
GRB10, GSTO1, HBP1, HDAC4, HEBP2, HEXIM1, HIF1A, HIPK1, HIPK3, HOMER2, HRH2, HSD17B11, HTRA3, HYCC2, IFITM1, IFITM3, IFNGR1, IFNGR2, IGFBP5, IL10RB, IL17RA, IL18R1, IL18RAP, IL1R1, IL1R2,
IL1RAP, IL33R, IQGAP1, IQGAP2, IRAK3, IRF2, IRS2, ITM2C, ITPKC, ITPRID2, JAG1, JAK2, JAK3, JDP2, KCND1, KCNE1, KCNH3, KCNJ15, KCNMA1, KCNS2, KDM5D, KIAA0825, KIF24, KIF27, KLF5,
KLF9, KLHL2, KLHL8, KREMEN1, LAMC1, LAMTOR3, LASP1NB, LATS2, LILRA6, LILRB2, LIMK2, LIPK, LMTK2, LONRF1, LPCAT2, LRG1, LRRC70, LTB4R, LYN, MACIR, MACROH2A1, MAFG, MAN1A1, MAN2A2, MANSC1,
MAPK1, MAPK14, MAPKAPK2, MARCHF3, MCEMP1, MCL1, MCTP1, MCU, MDM2, MEGF9, MERTK, METTL25, MGAM, MGAM2, MOCS1, MPZ, MSRB2, MTARC1, MTMR3, MTMR6, MTX1, MXD1, MYADM, MYBPC3, MYD88,
MYT1, NAIP, NCF2, NCSTN, NEK7, NETO2, NFAM1, NFE2L2, NFIL3, NFKBIZ, NHLH1, NLRC4, NMI, NPTN, NQO2, NRBF2, NRDC, NT5C2, NTSR1, NUDT16, NUDT19, NUMB, NUP58, OLAH, OMG,
OS9, OSBPL8, PADI2, PAG1, PAQR6, PARP4, PDZD8, PEAK3, PFKFB2, PGK1, PHC2, PHF20L1, PHF21A, PHGDH, PHTF1, PIAS2, PIP4P2, PLBD1, PLOD1, PLSCR1, PLXNC1, POMP, POU3F2, PPARG, PPP1R3B,
PPP1R3D, PRCP, PRKCD, PROC, PSEN1, PSTPIP2, PTBP2, PTK2B, PTPRC, QSOX1, RAB10, RAB13, RAB1A, RAB20, RAB31, RAB32, RAB33B, RAB7A, RALB, RALGAPA2, RAP1A, RAP1GAP, RARA, RASSF2, RB1CC1,
RBM44, RBM47, RBMS1, RCVRN, RFX2, RGS16, RGS18, RHOA, RHOT1, RIC1, RIN3, RIPOR2, RNASEH2A, RNF13, RNF135, RNF141, RNF144B, RNF149, RNF175, RNF24, RPS4Y1, RRM2B, RTN4, SAMD8, SAMSN1,
SAMTOR, SAP30, SBNO2, SDCCAG8, SDF2, SEL1L, SELENOT, SEMA4A, SEPSECS, SERINC1, SERPINA1, SERPINB1, SF3B1, SGMS2, SH2D4A, SH3GLB1, SH3PXD2B, SHOC2, SIPA1L2, SIRPA, SIRPB1, SKIL, SLC15A4, SLC16A6, SLC1A3,
SLC22A15, SLC25A24, SLC26A8, SLC2A1, SLC2A3, SLC31A2, SLC36A1, SLC36A4, SLC38A1, SLC38A2, SLC40A1, SLC44A1, SLC71A2, SLC7A8, SLC8A1, SLC9A8, SLCO3A1, SLCO4A1, SMAP2, SMARCD3, SMG7, SNX10, SNX13, SNX27, SOCS3,
SORT1, SOS2, SPATC1, SPI1, SPINK7, SPOPL, SPTLC1, SPTLC2, SQOR, SRGN, SSH1, ST6GALNAC3, STAT3, STK24, STOM, STX11, STXBP3, SULT1B1, TAAR1, TAF7, TAGLN2, TBC1D14, TBC1D2, TBC1D8, TBK1,
TBXAS1, TECPR2, TG, TGFBR1, THBD, THBS1, TIMP1, TIMP2, TLR1, TLR2, TLR4, TLR5, TLR8, TMBIM4, TMCC2, TMEM165, TMEM167A, TMEM185B, TMEM59, TMSB4Y, TMX4, TNPO1, TOR1AIP2, TOX4, TP53BP2,
TPST1, TRIB1, TRIM25, TRIP12, TRIQK, TSC22D3, TSPAN14, TUT7, TXNRD1, UBE2C, UBE2J1, UBE2R2, UNC5A, UPP1, USB1, USP15, USP32, USP9Y, UTY, VAV3, VCPIP1, VDAC2, VPS9D1, VSIR, WASHC4,
WDR47, XRN1, ZBED6, ZBTB16, ZDHHC17, ZDHHC20, ZFAND5, ZFP36, ZFY, ZNF267, ZNF281, ZNF438, ZNF608, ZSWIM6

Down-regulated or lower (624):
A2M, AARS2, ABCC1, ABCD2, ABI2, ABLIM1, ABLIM2, ACKR3, ACSF3, ACTR3C, ACVR2B, ADAM12, ADAM23, ADAMTS17, ADARB1, ADGRB1, ADHFE1, ADORA1, AGFG2, AGK, AIRE, AJAP1, AK5, AK8, AKT3,
ALG13, ALOX15, ALS2CL, AMIGO1, ANK3, ANKS3, ANTXRL, APBA2, APBB1, ARFRP1, ARHGEF9, ARL10, ARRDC5, ASCL5, ATG9B, ATN1, ATP10A, AUTS2, AXIN2, BCL11B, BCL2, BCL9L, BDH1, BEX2, BICDL1,
BRF1, BTBD18, C10orf95, C13orf46, C15orf62, C17orf100, C2orf81, C3orf18, C3orf52, CA5B, CACNA1H, CACNA2D3, CAMK4, CARMIL2, CARNS1, CCDC136, CCDC141, CCDC88C, CCL4L2, CCR7, CD1C, CD200R1, CD247, CD28, CD3D,
CD3E, CD4, CD40LG, CD5, CD6, CD84, CD8B, CD96, CDC14A, CDC50B, CDHR3, CDK20, CELSR1, CENPV, CEP15, CEP250, CFAP298-TCP10L, CFAP410, CHCHD6, CHD3, CHD6, CHMP7, CHST4, CKMT2, CLDN20,
CLEC2D, CLIC5, CLYBL, CNOT6, COL26A1, COL6A1, COL6A2, COLQ, COQ4, CPA5, CPLX2, CROCC, CTNND2, CUL9, CUX2, CYSLTR2, DBH, DBNDD1, DCHS1, DCT, DDX51, DEGS2, DENND11, DGKA, DHRS3,
DIP2A, DIP2C, DIS3L2, DMAP1, DNAAF3, DNAI2, DNAJB13, DNHD1, DPP4, DTHD1, DTX1, DTX3, DUOX1, DYRK2, EARS2, EBF4, ECHDC2, EDAR, EEF2K, EEIG1, EHF, ELAPOR2, ELP2, ENO2, ENOSF1,
ENTHD1, ENTREP2, EP400, EPHA2, EPHA4, EPHX2, EPPK1, ETS1, EVL, EXD3, EXOSC6, EZHIP, FAAH2, FAM110C, FAM156A, FAM186B, FAM241B, FAM24B, FBLN5, FBLN7, FBXL16, FBXO32, FCER1A, FCRL3, FHIT,
FKTN, FLT3LG, FLYWCH1, FOXP3, FXYD2, FYN, FZD8, GAL3ST4, GARNL3, GARRE1, GATA3, GCNT4, GCSAM, GDAP1L1, GGT7, GIPC1, GLS2, GNAO1, GNB1L, GNB5, GNLY, GOLGA7B, GOLGA8A, GOLGA8B, GPR150,
GPR174, GPR183, GPR20, GPR55, GPRASP1, GPRC5B, GRAMD2B, GRAPL, GRIK3, GSDME, HAUS5, HEG1, HEMK2, HEPH, HEY1, HHAT, HIC2, HIVEP3, HLF, HMOX2, HNRNPA1L2, HPCAL4, HRH4, HSD17B4, ICOS,
IFT38, IGFBP3, IGSF9B, IKZF2, IKZF3, IL11RA, IL21R, IL24, IL5RA, IL7R, IMMP2L, INPP4B, INPP5B, INPP5E, ISM1, ITK, ITPKB, ITPR3, JMJD7-PLA2G4B, KANTR, KAT14, KAT6B, KCNC4, KCNK12, KCTD7,
KDM4C, KDM4E, KDM8, KIF16B, KIFC2, KLF12, KLHDC4, KLHL22, KLHL25, KLHL3, KLHL31, KLRG1, KLRK1, KMT2A, KNOP1, KRT2, KRT72, KRT73, KRTAP5-1, L1CAM, LANCL1, LDAH, LDLRAP1, LEF1, LGALS12,
LGALS3, LGALS9C, LMBR1, LMF1, LMO7, LMTK3, LRATD2, LRFN3, LRIG1, LRRC37A3, LRRN3, LTB, LTBP3, LTBP4, LY9, MAB21L2, MAGED4, MAMSTR, MAN1C1, MAP3K14, MAP3K4, MAP3K9, MARCHF9, MARCKSL1, MCF2L,
MDN1, METTL16, MID2, MIPEP, MLLT3, MMP28, MPP2, MPRIP, MRC2, MRTFB, MSANTD2, MTA3, MTERF4, MTMR9, MYBL1, MYO16, NARS2, NBPF1, NBPF11, NBPF15, NBPF20, NCOR2, NELL2, NEURL1, NIPAL3,
NIT2, NKRF, NLE1, NLGN2, NLRC3, NMT2, NOG, NOL9, NPIPB3, NPRL2, NR1D1, NR1D2, NR3C2, NR4A1, NSG1, NTN4, NUDCD3, NUMA1, NUP210, OBSCN, OCIAD2, OFD1, OLFM1, OSGEPL1, OXNAD1,
P2RY10, P2RY2, P4HTM, PACS1, PAIP2B, PALM3, PAQR8, PARP15, PATJ, PBX4, PCDHA6, PCED1B, PCNX2, PCSK7, PCYOX1L, PDE9A, PDGFB, PER3, PHC1, PHF19, PHOSPHO2, PI16, PIGU, PLA2G7, PLCG1,
PLEKHA1, PLEKHB1, PLVAP, PLXDC1, PLXNA3, PLXNA4, PMEL, PNMA3, POLE, POMGNT1, PORCN, POU6F1, PPARD, PPIH, PPIP5K1, PPM1K, PPP1R9B, PRKCA, PRKCQ, PRKX, PRLR, PRMT7, PRR15L, PRRT1, PRSS33,
PRXL2B, PSMG4, PTCH1, PTGDR2, PTPDC1, PTPN13, PTPN7, PWWP3A, PYROXD2, PZP, RAD51D, RASA3, RASAL3, RASGRF2, RASGRP1, RASSF7, RBL1, RCAN3, RETREG1, RFTN1, RGPD6, RHOF, RHOH, RHPN1, RIMBP3,
RLN1, RNF157, ROBO3, RORA, RORC, RRP7A, RTL10, SARDH, SARM1, SBK1, SCML4, SEMA4C, SEMA4F, SEPTIN1, SEPTIN6, SEPTIN8, SERINC5, SERPINF1, SEZ6L, SFI1, SGSM1, SH2B1, SH3YL1, SHISA8, SHISAL2A,
SIDT1, SIN3B, SIRPG, SKAP1, SLAMF1, SLC12A7, SLC23A1, SLC26A1, SLC26A5, SLC29A2, SLC35G1, SLC7A6, SLFN12L, SMIM10L2B, SMPD3, SMPD4, SMYD4, SNED1, SNPH, SORBS3, SOX8, SPAG8, SPEF2, SPNS1, SPNS3,
SPON1, SPTAN1, ST8SIA1, STAT4, STK39, STMN3, SULT2B1, SUPT20HL1, SYNE2, SYNGAP1, TACR1, TAFA1, TAMM41, TARP, TAS2R30, TAS2R4, TAS2R5, TBC1D4, TC2N, TCEA3, TCF7, TDP1, TDRKH, TEF, TESPA1,
TGFB3, TGFBI, TGM3, THBS4, THEM4, THEMIS, THOC3, TIAM1, TIFAB, TIGIT, TIRAP, TJP3, TLE2, TMC6, TMEM116, TMEM120B, TMEM163, TMEM177, TMEM204, TMEM63A, TMIE, TMPRSS9, TNFRSF25, TNIK, TNK1,
TNRC6C, TPCN1, TPM2, TRABD2A, TRAF1, TRAF3IP3, TRAT1, TRERF1, TRIB2, TRIM16, TRIM46, TRMT2B, TRPC1, TRRAP, TSEN54, TSHZ2, TSPAN18, TSPAN32, TSPYL4, TTC12, TTC22, TTC34, TTC39B, TTC39C, TTC9,
TUB, TUBA3D, TUBB4A, TUBGCP6, TXK, TXNRD3, UBAP1L, UBASH3A, UMPS, UNC45B, UPK2, UQCC1, USP13, USP36, USP44, UTP25, VEGFB, VMA22, VSIG1, VWC2L, WDR64, WNT1, WNT7A, XCL1, XKR6,
XNDC1N, YDJC, YLPM1, ZAP70, ZBED2, ZBTB25, ZBTB40, ZBTB46, ZC3H12D, ZC3H8, ZDHHC14, ZFYVE28, ZMAT1, ZMAT4, ZMIZ2, ZNF101, ZNF141, ZNF154, ZNF235, ZNF256, ZNF287, ZNF331, ZNF337, ZNF365, ZNF48,
ZNF483, ZNF506, ZNF528, ZNF541, ZNF548, ZNF549, ZNF550, ZNF551, ZNF573, ZNF585B, ZNF589, ZNF599, ZNF70, ZNF703, ZNF74, ZNF76, ZNF783, ZNF792, ZNF827, ZNF831, ZNF875, ZNHIT6, ZSCAN18, ZSWIM5
